Set: BRD-A90451247_KU-60019_PC3_24_h_10_um
Species: Homo sapiens
Database: Harmonizome dataset LINCS L1000 CMAP Signatures of Differentially Expressed Genes for Small Molecules
Set type: small molecule perturbation
Association: gene-small molecule associations by differential expression of gene following small molecule perturbation
Measurement: gene expression by L1000 assay

Increased expression (82):
1060P11.3, AHR, APOD, AQP3, ATP2B1, ATP6V0E1, BASP1, BCL6, BZW2, CD24, CD55, CDKN1A, CEACAM6, CHST15, CITED2, CLU, CPS1, CSRP1, CXCL1, CXCL13, CXCL2, CXCL3, CYP1B1, DSP, DUSP1,
FPR1, FUCA1, GDF15, GOLGA8A, GRN, GRWD1, GSN, HMOX1, HSPB8, IGFBP3, IL1B, INSIG1, ITGAV, ITPR3, JUND, KCNK1, KDM5B, KLF4, KLHL21, LCN2, LDLR, MAFB, MAN2A1, MAP1LC3B, MARCKSL1,
MEIS1, MFAP5, MIR22HG, MSMO1, NPC1, NQO1, NRBF2, NRIP1, NUPR1, OSBPL10, PI3, PSAP, QPCT, RPP38, RPS11, S100A12, S100A9, S100P, SEL1L3, SERPINB1, SLC1A1, SLC26A3, SLC38A2, SPOCK1, SPTLC2,
SQSTM1, STK26, TM7SF2, TNNT1, TPD52L1, TSPAN13, YTHDF1

Decreased expression (38):
ALDH7A1, AUTS2, BUB3, CASP1, CETN3, COPS7A, CRIP2, DLD, DPP4, EFEMP1, FRY, GPI, GSDME, GYPC, H4C3, HNRNPA3, HOXC10, KRT23, MELK, MME, NUP85, PDLIM1, PLAT, PLPBP, POLE2,
PRC1, RHOBTB3, SFRP1, SNX7, SPINK1, SPON2, STMN1, TOP2A, TRIM14, TUSC3, VDAC3, VTCN1, ZW10
